PDCD10
Homo sapiens, Harmonizome dataset CM4AI KOLF21J CRISPRi Gene Perturbation Atlas

programmed cell death 10. This gene encodes an evolutionarily conserved protein associated with cell apoptosis. The protein interacts with the serine/threonine protein kinase MST4 to modulate the extracellular signal-regulated kinase (ERK) pathway. It also interacts with and is phosphoryated by serine/threonine kinase 25, and is thought to function in a signaling pathway essential for vascular developent. Mutations in this gene are one cause of cerebral cavernous malformations, which are vascular malformations that cause seizures and cerebral hemorrhages. Multiple alternatively spliced variants, encoding the same protein, have been identified. [provided by RefSeq, Jul 2008] (NCBI Entrez Gene Database, 11235)

Set type: gene perturbation
Association: gene-gene perturbation associations by differential expression of gene A following perturbation of gene B
Measurement: gene expression by RNA-seq

Increased expression (224):
ZNF575, FABP9, GPR6, SIX3, COX4I2, TMPRSS11A, USP26, CD19, IL22RA1, RSPH6A, SYCP1, FPR1, ATP13A4, GOLGA7B, CXCL16, CLIP4, CCDC17, TMIE, PCDHB12, WDR38, PRB2, FOXD1, FGL2, FGL1, INS,
TTLL8, ACVRL1, SPDYE11, OC90, SPINK13, VSX1, AIRE, STK31, NCKAP1L, CD93, GPLD1, MILR1, AZGP1, SH2D6, PAX6, PAX7, CSMD3, NCBP1, TNFSF13, SIRT5, KCNU1, TLR4, LOC124901449, CATSPERZ, TERB1,
PLAAT4, CCN3, OTOF, YIPF7, ST6GALNAC1, SPRR2E, FOXN4, NFILZ, ARMH2, SMIM35, LOC107986837, COXFA4L2, FAM90A12, DRC5, EPCIP, RPS21-DT, C8orf90, SMIM45, CTXND1, PDF, CEACAM8, VCX3B, OR10K2, RGS21, CELA2A,
CCR8, FAM186B, C1QL2, KLRF2, PGC, SAMD15, GDF9, LTK, SLC2A7, RSPH4A, APOBEC3H, SMPX, GRAP, TSPAN8, SPATA25, OR51M1, CSF2, ADGRG1, SLC7A9, ZNF703, EDN3, HCRT, UBQLNL, DEFB107B, NANOGNB,
KLF2, ERICH6B, TPSB2, EBF2, A3GALT2, FZD1, NAP1L5, ECM1, DNAJC22, RUFY4, CIDEC, GABRD, DYTN, RPA4, NIPAL4, HKDC1, LGALS12, LMAN1L, GPR150, KCNA7, PCDHAC1, OTP, SFTA2, NPY2R, OR52N5,
MOS, GPR61, C2CD4A, ISL1, TIPE2, EMILIN1, GTF2A1L, C20orf144, CTXN2, SLC17A8, DLX3, PHACTR3, C9orf57, NRBP1, NUTM2D, EPX, LANCL3, TNMD, C17orf78, ANXA1, SLCO1C1, AGBL1, EIF3CL, IL12A, ERP27,
ANKRD2, LHX6, PF4V1, TPH1, ACKR2, ISLR2, TEDC1, NKPD1, TIPIN, MLXIP, USP42, GPAT4, LHFPL5, RBMS3, CYB5R3, PTGR3, RGL1, CELF2, NUP43, MSRB1, PWWP3B, GRHL1, HIVEP2, DPY30, PROSER3,
MED11, CMYA5, ABCA5, ZP3, TTLL6, PAK2, KLHL36, N4BP3, C17orf100, ZIM3, DDIT3, FZD3, ZNF286A, SPPL3, SMAD4, FPGT, PRKAA2, SNN, PSEN2, PIN4, CCHCR1, SHISA5, PNO1, DRC8, CDC25C,
ZMAT4, HIBADH, PFKM, GPER1, TENT5C, CSDC2, CNOT12, TBC1D17, TMCC2, DLGAP2, ACOT9, TPD52L2, HIRA, RAVER1, GPRC5B, ZSCAN18, SDK1, ZMYND19, ENPP1, TNFRSF11A, HMGA1, CAVIN1, TCL1A, ATXN7L3

Decreased expression (101):
- MATN4 (matrilin 4)
- PLPPR3 (phospholipid phosphatase related 3)
- MUSTN1 (musculoskeletal, embryonic nuclear protein 1)
- GRK7 (G protein-coupled receptor kinase 7)
- SRXN1 (sulfiredoxin 1)
- OR10AG1 (olfactory receptor family 10 subfamily AG member 1)
- HEPHL1 (hephaestin like 1)
- PHOSPHO2 (phosphatase, orphan 2)
- PDCD10 (programmed cell death 10)
- LIN9 (lin-9 DREAM MuvB core complex component)
- ANKDD1B (ankyrin repeat and death domain containing 1B)
- BTBD19 (BTB domain containing 19)
- FOXP2 (forkhead box P2)
- G0S2 (G0/G1 switch 2)
- TFEB (transcription factor EB)
- SCARA5 (scavenger receptor class A member 5)
- AKAP1 (A-kinase anchoring protein 1)
- TMEM121 (transmembrane protein 121)
- SLC6A2 (solute carrier family 6 member 2)
- FOXJ1 (forkhead box J1)
- PDE7B (phosphodiesterase 7B)
- CHAD (chondroadherin)
- ADAM29 (ADAM metallopeptidase domain 29)
- C1orf146 (chromosome 1 open reading frame 146)
- HAS1 (hyaluronan synthase 1)
- ZNF804B (zinc finger protein 804B)
- FRMD1 (FERM domain containing 1)
- FXYD2 (FXYD domain containing ion transport regulator 2)
- RASGRF1 (Ras protein specific guanine nucleotide releasing factor 1)
- CTRL (chymotrypsin like)
- IL17REL (interleukin 17 receptor E like)
- CATIP (ciliogenesis associated TTC17 interacting protein)
- TEX29 (testis expressed 29)
- CD200R1 (CD200 receptor 1)
- FNDC11 (fibronectin type III domain containing 11)
- CDH22 (cadherin 22)
- OR52P1 (olfactory receptor family 52 subfamily P member 1 (gene/pseudogene))
- H4C12 (H4 clustered histone 12)
- DRC1 (dynein regulatory complex subunit 1)
- SERPINA5 (serpin family A member 5)
- SFR1 (SWI5 dependent homologous recombination repair protein 1)
- STRC (stereocilin)
- CES3 (carboxylesterase 3)
- TBC1D12 (TBC1 domain family member 12)
- RMND5A (required for meiotic nuclear division 5 homolog A)
- NHSL3 (NHS like 3)
- CNN1 (calponin 1)
- SERTAD4 (SERTA domain containing 4)
- PRH1-TAS2R14 (PRH1-TAS2R14 readthrough)
- KDM7A (lysine demethylase 7A)
- PRKX (protein kinase cAMP-dependent X-linked catalytic subunit)
- MANEAL (mannosidase endo-alpha like)
- ACOT8 (acyl-CoA thioesterase 8)
- PLEKHM2 (pleckstrin homology and RUN domain containing M2)
- TNNC1 (troponin C1, slow skeletal and cardiac type)
- VSTM4 (V-set and transmembrane domain containing 4)
- RARA (retinoic acid receptor alpha)
- IGF2BP2 (insulin like growth factor 2 mRNA binding protein 2)
- SELENOF (selenoprotein F)
- PTRH1 (peptidyl-tRNA hydrolase 1 homolog)
- GPCPD1 (glycerophosphocholine phosphodiesterase 1)
- SEPTIN1 (septin 1)
- GDF5 (growth differentiation factor 5)
- ERN2 (endoplasmic reticulum to nucleus signaling 2)
- IL18 (interleukin 18)
- ANAPC15 (anaphase promoting complex subunit 15)
- OR2A14 (olfactory receptor family 2 subfamily A member 14)
- PLXNA2 (plexin A2)
- ASB16 (ankyrin repeat and SOCS box containing 16)
- PHB2 (prohibitin 2)
- BBS7 (Bardet-Biedl syndrome 7)
- DXO (decapping exoribonuclease)
- TECTA (tectorin alpha)
- IFI30 (IFI30 lysosomal thiol reductase)
- CNRIP1 (cannabinoid receptor interacting protein 1)
- UBE2M (ubiquitin conjugating enzyme E2 M)
- PLXNB2 (plexin B2)
- ME2 (malic enzyme 2)
- FAM133A (family with sequence similarity 133 member A)
- KCTD14 (potassium channel tetramerization domain containing 14)
- TRPT1 (tRNA phosphotransferase 1)
- SLC25A46 (solute carrier family 25 member 46)
- ACSL1 (acyl-CoA synthetase long chain family member 1)
- APOC1 (apolipoprotein C1)
- MTHFS (methenyltetrahydrofolate synthetase)
- HSD17B3 (hydroxysteroid 17-beta dehydrogenase 3)
- OSGEPL1 (O-sialoglycoprotein endopeptidase like 1)
- CCDC106 (coiled-coil domain containing 106)
- ACSM3 (acyl-CoA synthetase medium chain family member 3)
- TLR3 (toll like receptor 3)
- MPZL2 (myelin protein zero like 2)
- DNAJC3 (DnaJ heat shock protein family (Hsp40) member C3)
- VWA2 (von Willebrand factor A domain containing 2)
- IDH3A (isocitrate dehydrogenase (NAD(+)) 3 catalytic subunit alpha)
- IFIH1 (interferon induced with helicase C domain 1)
- ITGB4 (integrin subunit beta 4)
- CTHRC1 (collagen triple helix repeat containing 1)
- CHRAC1 (chromatin accessibility complex subunit 1)
- IQCB1 (IQ motif containing B1)
- ZNF608 (zinc finger protein 608)
- UNC5B (unc-5 netrin receptor B)
